# NOLC1

Organism: Homo sapiens
Source: CM4AI KOLF21J CRISPRi Gene Perturbation Atlas, Harmonizome

Up-regulated genes (218):
CPHXL, MSLN, CLEC3B, PSG1, POLR2F, KLHL10, TDO2, C4A, IFIT2, LYNX1, SLC28A3, UBA3, TLE1, ZNF831, KCNJ15, MPP1, FBXW12, SERPINB7, NR4A3, ACOT12, RHEX, GJD2, PHF24, ZNF648, RPA4,
CX3CR1, IMPDH2, TMEM207, SLCO1B3, NOP53, GLYAT, NHLH2, CATIP, SPINK14, PVR, SLC22A9, MOV10L1, BCL2A1, FRS2, DPP3, OR56A4, RAP1A, SLC45A3, ABLIM3, ADRB1, CIMAP1B, KIAA1958, MDFIC2, COX8C, BHMT2,
CNOT9, LOC124900192, UBXN10, MEP1A, CKM, GNAT3, ADK, GPN2, CAGE1, UCP1, CLDN16, SRL, VSTM2L, TEX48, GJB1, RAB44, UEVLD, ZNF81, ENPP6, MAD1L1, CD28, WFDC11, HIGD2B, GATA3, RORC,
VCX3B, NYAP2, TEX101, AMBN, IFITM5, C7orf57, NR2F1, HUS1B, DOK4, ADAM29, LDLRAD2, USP26, PTGFR, ADAM2, SLC35G6, IL9R, POSTN, MINAR2, PGR, NR1I3, TPH1, ERVW-1, HSPB9, GOLGA6D, ACKR5,
SCN3B, ISL2, GARIN1A, CDX1, PODN, FCRLB, FER1L6, KCNQ1, NUTM2F, SIX6, LOC124906892, CD2BP2, FOXC1, SUPT6H, VCF1, NAA11, KRT15, MAPKAPK2, ARL14EPL, CCDC152, LRRC40, PARN, REEP5, SNAPC4, CIMIP6,
SORT1, IL1R1, SLC6A3, OR10A5, TFEB, CPA5, TNFSF10, CRYAA, LOC124903233, SLC31A2, PTGS1, DNASE1L2, ATP2A1, ABCC9, CRX, AWAT2, STK24, TCAP, CHRM4, GPR37L1, BANF2, SLC6A4, HTR5A, ADH1A, MRPL14,
LY75, CARNS1, TCF21, H2BW2, CHIC1, PCDHB12, ERMN, SMYD1, C9orf57, FADS6, SIGLEC11, CXCL2, AKR1A1, NT5C3A, HSPA14, STK35, ZNF70, GATA5, CD6, TRIM55, ENTHD1, SHE, PCDHB6, KLK10, FGFR2,
FCMR, CHI3L2, LSP1, PCDHA5, RASAL3, CPED1, BCL2L11, PRR22, CCDC83, SLC46A2, OR7D2, TGM1, TAS2R1, SPAM1, SNAI2, ROBO4, PARP15, MLIP, ITPKA, MS4A15, TRIM7, HSD17B12, MRPL45, MANSC4, RNF227,
VWC2L, FAHD2B, FNDC1, VWA7, RASA2, OR8D4, ZNF80, C11orf87, COL6A5, TRPC7, MEIKIN, CER1, GOLGA8M, RP1, POU6F1, RSPH10B, S100G, GPR68
